Set: BRD-A06352418_TERFENADINE_HT29_6.0_h_10.0_um
Species: Homo sapiens
Database: Harmonizome dataset LINCS L1000 CMAP Signatures of Differentially Expressed Genes for Small Molecules
Set type: small molecule perturbation
Association: gene-small molecule associations by differential expression of gene following small molecule perturbation
Measurement: gene expression by L1000 assay

Increased expression (94):
LPAR6 HSD17B7 ISG20 CTH IDI1 CCNG2 TARS1 SQLE 1060P11.3 FAS TSC22D3 XBP1 ANXA3 CETN2 PCK2 SCD FADS2 CD55 FDFT1 SEC24D SERPINF1 HSPA6 CTSH DHCR24 TRIB3
SREBF2 AARS1 FDPS DPYSL2 MKNK2 ASNS TCTN1 JCHAIN NSDHL LDLR HERPUD1 SARS1 VEGFA RRAGC CXCL14 PSAT1 CSTA SQSTM1 ATF3 TSC22D1 CLIC4 ARMCX3 F13A1 LPIN1 CYP51A1
IFI44L EPHB2 HMGCS1 HNRNPH2 CDKN1A ATF4 PMAIP1 DHCR7 ACSL3 XPOT SLC3A2 GARS1 SLC7A5 DDIT4 H1-0 DNAJB6 WIPI1 CHAC1 GDF15 IFI27 FOXO3 SYBU INSIG1 LSS MME
DRAM1 AHR CSTB JUN PANK3 FADS1 CARS1 FASN EBP PHGDH DUSP3 SLC7A11 DDIT3 MSMO1 HMGCR SLC25A13 DNAJB9 L1CAM SC5D

Decreased expression (35):
- SCGB2A1 (secretoglobin family 2A member 1)
- GPX3 (glutathione peroxidase 3)
- AREG (amphiregulin)
- ABAT (4-aminobutyrate aminotransferase)
- WT1 (WT1 transcription factor)
- EIF5A (eukaryotic translation initiation factor 5A)
- SEMA5A (semaphorin 5A)
- GATA2 (GATA binding protein 2)
- TFPI2 (tissue factor pathway inhibitor 2)
- ODC1 (ornithine decarboxylase 1)
- RGS2 (regulator of G protein signaling 2)
- REEP1 (receptor accessory protein 1)
- CDC25A (cell division cycle 25A)
- PEG3 (paternally expressed 3)
- CSK (C-terminal Src kinase)
- H4C3 (H4 clustered histone 3)
- CFAP298 (cilia and flagella associated protein 298)
- AGT (angiotensinogen)
- RAB31 (RAB31, member RAS oncogene family)
- FGA (fibrinogen alpha chain)
- SERPINI1 (serpin family I member 1)
- SMARCD3 (SWI/SNF related BAF chromatin remodeling complex subunit D3)
- ID1 (inhibitor of DNA binding 1)
- PRKACB (protein kinase cAMP-activated catalytic subunit beta)
- CKB (creatine kinase B)
- CDC20 (cell division cycle 20)
- RBP1 (retinol binding protein 1)
- NR4A2 (nuclear receptor subfamily 4 group A member 2)
- SPR (sepiapterin reductase)
- ASRGL1 (asparaginase and isoaspartyl peptidase 1)
- EHD3 (EH domain containing 3)
- RRS1 (regulator of ribosome synthesis 1)
- CTPS1 (CTP synthase 1)
- PLAGL1 (PLAG1 like zinc finger 1)
- IGFBP2 (insulin like growth factor binding protein 2)
